Genes Down-Regulated In Expression In Expanded CAG Repeats Vs Control ESCs After 6D Of Neuronal Differentiation GSE9760
Homo sapiens, Enrichr library HDSigDB Human 2021

Study: GSE9760
Set type: gene signatures collected for Huntington's disease research
Resource: https://www.hdinhd.org/

Genes (1214):
AJUBA, ANXA2P2, CLDN12, PALD1, ALDH1A1, COL4A1, SIM1, PDGFC, HM13, ELL2, MALAT1, KANK2, TMEM64, SHISA2, TSPO, THSD4, GSN, PLA2G1B, SH3BP1, TGFBR2, IGFBP2, PNPLA3, ORC1, LIFR, TSEN15,
WFDC2, NR6A1, GADD45A, DDX3X, TANC1, BTBD19, FBXO15, NFE2L2, KDM6A, ZNF600, SNHG7, B3GNT5, AHR, CA3, COL5A1, ADARB2, CAMK2D, SPARCL1, PLK2, GYG1, ISL1, CCDC18, ETV5, LHFPL2, GLS2,
LMO4, DUSP9, SRM, CDC50B, APLN, MYH6, JMY, RPUSD2, SYNPO, PSRC1, WTIP, ARPC1B, TMTC3, SIAH2, NUDT5, FKBP10, DYSF, GJB3, EDNRA, DOCK1, FHL1, ENPP2, EIF4EBP1, IGFBP3, THOC1,
PEAK1, ANXA7, DSC2, NFIL3, FBXL7, RDH10, PABPC1, MTM1, SLC16A9, ACTN1, WHRN, NKX2-2, MSRB3, RGL1, DNASE2, SEMA3B, TINAGL1, DTNA, THBS2, LRRK1, AVEN, ARSK, CD151, SLC6A15, ABCG2,
FOSL2, PNMA5, H2BC5, HSPB2, RNF135, PARVA, ANXA1, ARRDC3, HSD17B14, SCUBE2, TAF4B, PTPRJ, BCL2L11, NEUROG1, HERPUD2, DDR2, EMP3, IFITM1, CCND1, CCR1, RENBP, SEMA3C, LOXL2, MT1X, GPX3,
GCLM, BTG3, ATF5, HEXA, SLC3A2, RNF17, COL2A1, SLC38A4, TMTC2, S1PR2, CDKN1C, KCNA1, DNMT3L, OLFML1, PDLIM2, CHRNA3, TCEAL9, FKBP11, GULP1, KCNJ18, MEMO1, KRT18, SCARB1, PATJ, DGAT2,
MTHFD1, COL4A2, CAPG, S100A10, SCARB2, TUBB6, BAMBI, PDGFA, PTGS2, CDC42EP1, FOXA2, CSF1, SLC7A2, PRSS8, GGCX, ST14, FCGBP, LRP8, ZNF185, SLC7A7, F2RL1, FIRRE, PLXNC1, ACTN3, SKAP2,
CLU, PALM2AKAP2, NKX3-1, CD44, TMCC3, MLLT3, SAMD4A, MGMT, PCK2, CHRFAM7A, TGFBR3, USP2, PRDM1, NISCH, COLEC12, BLCAP, LAMA5, SHROOM2, LY6E, ALDOA, TBX15, SYCE1, NANOGP1, OLFM2, EIF2S3,
ALYREF, HPCA, ZFP42, MFAP3L, NR0B1, SLC6A9, GMFG, SYDE1, KCNG1, AKAP12, THBS1, LGALS9C, PLA2G12B, EFEMP1, TTC32, UTF1, ARHGEF16, MAP3K20, ATF4, RAB6D, RNF128, AGER, CD248, JCAD, MALT1,
SERTAD1, AGPAT2, BEX2, RPGRIP1, NRIP1, SLC12A4, SACK1H, VGLL3, KRT7, TNFRSF12A, LYN, SHC3, GAS2L3, B3GNT7, KLF6, NPTX2, CCN4, TNFRSF10B, TPD52L1, PDLIM5, FXYD3, CRYAB, SIX6, SNX18, ANKRD28,
SALL4, FBLIM1, GGTA1, LPAR6, TEK, ENO3, CUBN, RASSF8, KRT19, GBP2, PDLIM7, TRIML1, ANXA2, PRRG4, FNDC3B, PFKP, TSPAN2, HINT3, AFAP1L2, IFI27, FAH, SHROOM3, SLC9B1, ARAP2, FST,
AHNAK, GPRC5A, NAAA, FARP1, FOXC1, PRKD1, ZYX, PTPN13, ALCAM, GPATCH4, PTPN3, TMEM150A, INF2, EPHB1, SEMA3E, DCLK3, C1QL3, CALHM5, FKBP9, ABCC4, TPM3, TIMP3, GATA6, STEAP1, BEX4,
CEBPB, SLIT3, DSG2, CREG1, GSTT2, HBEGF, PDLIM1, FLVCR2, TNFRSF10C, CHRNA7, COL3A1, NOTCH2, NOSTRIN, TNFRSF10A, STON2, CA10, KLF5, ELK3, MDK, SERPINE2, SFRP2, NABP1, KCNJ12, ITGA1, ZNF729,
RHPN1, PTPRM, L1TD1, GNL3, ANXA3, CLDN3, SDK2, NANOGP8, LRFN4, GPRC5C, LRIG3, POP1, REEP5, NRK, ITGA3, SLC5A5, LOXL1, GJB5, HACD2, CYSTM1, TBX20, C1GALT1, CLPB, URM1, ITGA5,
CD81, ZNF25, LMOD1, TNFAIP3, ARHGAP29, GSTM1, PLEKHF1, CARD10, SPINK1, FZD9, GLA, CTH, PLET1, TNFAIP6, COL1A2, DGKA, LIMCH1, CCND2, NPNT, MVP, HDGF, MT2A, PODXL, VEGFA, ACTA1,
SERPINE1, CHST12, PLS3, ZNF107, PVR, SOCS3, DLC1, MCOLN3, ACTN4, H2BC10, IL6ST, CHAC1, TM9SF1, PGA4, EPAS1, POSTN, TFEC, KYNU, LIF, NOP56, SDC2, RBMS1, RBP1, SDC4, TAGLN2,
PLAC1, SIX1, SEPTIN7, IRF6, SLC27A2, DSP, MBTPS2, UTP14C, FZD5, PRXL2C, YY2, DUSP6, ITSN2, MBD2, PAWR, SNAP23, SOAT1, TMEM132C, SOX2-OT, B4GALNT2, LPAR4, CA2, COX6B2, CGREF1, SCT,
DUSP7, ORAI1, KLHL29, CCN1, EPB41L2, TSPAN4, EGR1, HOXA1, EPB41L4B, SPEG, ADGRG6, HLA-DQA2, REEP6, NRP2, MAPK12, FOXH1, BAIAP2L1, NKX6-2, SGMS1, LHX4, LYPD6, SH3BGRL2, DACT2, SORL1, LMO7,
MAN1C1, RIC1, CTSL, BORCS6, CBR3, ADAMTS5, BMPER, TRNP1, PRSS23, FLNC, TRIM71, LAMA1, SLC7A3, UBE2L6, PRPH, BATF3, VCL, APELA, TGFB2, DDX4, EHD4, LAMC1, DOC2A, GNB4, TAP1,
RASSF3, FBP1, KIAA1217, SLC27A3, FBLN1, CPPED1, PLEKHF2, DKC1, SLC25A13, STC2, EPPK1, CNN2, ERAS, RADIL, SLC29A1, MTA3, SPARC, CDPF1, PLTP, H2BC8, PRODH, PHYHIP, TMEM141, DNAI1, LAMP5,
CXCL14, DMRTB1, ROR1, LDLRAP1, TOMM40L, NET1, TFCP2L1, PIM2, CTSV, LRP2, AFF1, MPZL2, PTX3, STAT6, EGR3, SLC19A2, PTK2B, GBP1, LGALS9, CSRNP1, SP8, TMBIM1, RASGRP2, HSPB8, PTK7,
FAM241B, PTP4A3, H2BC4, LPAR1, FGF5, PLCD4, GADD45B, RAB13, VGLL2, EPCAM, SOX17, LAPTM5, FRAS1, PLCXD1, BCAM, TOR3A, FRMD5, TIMP1, PRR5, AHNAK2, CHEK2, CCND3, KDM5C, ZNF493, SYCP3,
CRCT1, ABHD5, CDKN2A, RXRG, NR4A1, LTBP4, BMP4, DAB2, LITAF, PPFIBP1, FN1, IFI30, ITGA6, NANOG, PLXDC2, DNAJC22, LIN28A, ROCK2, ADRB3, ADGRA2, EZR, PTCH1, TPD52L2, HES3, CREB3L1,
TPD52, PMM1, ASNS, RAB38, SULF1, EIF1AY, MAFK, KDM5D, PTPRK, TMEM88, FBN1, PRMT3, LGMN, COMTD1, TDH, TEX19, S100A6, FBXO42, FGF19, PKDCC, PDE5A, GBX1, RPS6KA1, SEMA5A, EPHA2,
TRIB3, GSTT2B, GJA1, SIX4, PLPPR1, CTSD, RAB6C, ADRB2, ADK, RHOG, ZNF91, EXD1, TRIM6, GHR, SPRY2, NID2, LGALS9B, FABP3, TCEAL8, CRTAP, IFFO2, SLC2A14, IFITM3, ODC1, SPP1,
TRIP6, RSU1, APLNR, DPPA5, CALD1, PRKG2, PHLDA2, CRIP1, RPS13, KLHL21, AGTR1, SLC25A40, MYL6, MAN2A1, LAMB1, PABPC3, MASP1, EVA1B, TNNC1, NPPB, IFI27L2, TLCD4, NOX4, AUH, MTHFD1L,
CP, F3, PMAIP1, NOCT, ZWINT, PKD2, RNH1, DANCR, LIX1, TCIM, RBP4, EDN1, CALCA, TGFB1I1, SLCO3A1, SYNPO2L, ELMO3, BCL2, HMGA1, SHC1, PTGES, RPL14, TPM2, GSTM5, ERRFI1,
SFRP1, SIVA1, OPTN, GASK1B, ARMCX4, IRAK2, ARL4C, RPL39L, COL11A1, RCAN2, HEXB, UTP20, NUAK1, CDKN1A, PRDX6, RHPN2P1, PLP2, RGS9BP, UAP1L1, STUM, FSTL1, SNX7, TNC, PROCR, H2BC6,
PVT1, HEBP1, FAM43A, IFRD2, DNAJB4, VGF, ADAMTS1, ARL4A, MME, NDRG1, FRRS1, TMEM35A, BACH2, PPP1R1B, APOE, FTL, PCOLCE, WNT7A, RLN1, DDIAS, SLC16A1, SPINT2, RAB6A, ENO1, LRRN4,
PRELID2, METRNL, PRRX2, PYCARD, PLOD2, NAB2, PFKFB1, TRIM25, LPP, IGF2, MMRN2, ITGA9, CA4, GRB10, KITLG, PLSCR1, VSTM2B, UBAP2L, POGLUT3, LATS2, IQCJ-SCHIP1, ARL4D, NUPR1, KDSR, SERPINB9,
PDPN, DBX1, CPM, ESRP1, MYO1C, SLCO1A2, TTR, PIH1D2, CALCR, LGALS1, LEFTY2, EPHB3, RIPK4, VCAN, NID1, SPINT1, ASB12, RIC8A, CEBPZ, SGMS2, CALCOCO2, H2BC11, NEBL, MIRLET7D, SH3BP4,
SHH, RCL1, ARMC1, TNFRSF21, H2BC21, ACTA2, SAT1, TLL1, PA2G4, CAVIN1, MYADM, GLRX3, RRAS2, WLS, KCTD12, ANXA4, SLC39A8, CCDC85B, RPP25, CAD, ARHGAP8, CABLES1, SLC24A3, PFDN1, LIMA1,
LIPG, ZDHHC2, KLF9, SPON1, TBX2, RET, BEX1, ABLIM1, CARNMT1, B2M, SLC16A6, PTPN6, CCN2, NR1D2, ZFP64, GDPD2, EHD2, LGALS3, FOXB1, PDZD2, HABP4, SYT13, NODAL, AMOT, BBC3,
RIPK2, MCF2, MAEL, RAMP3, AQP4, CTNNAL1, PGA3, ARID3B, ZNF208, FOLR1, FOXG1, TNFRSF10D, HLA-DQA1, RBM20, EFEMP2, PDCD2L, DSTN, AQP11, COL8A1, CDKN2B, LEFTY1, CUL4B, STEAP1B, VRTN, TWIST1,
TSPAN9, CD9, SWAP70, CLSTN2, CTHRC1, ELF3, GSTO1, IRAK1BP1, RBPMS, PROS1, HMGA2, TPM1, MYLK, ECSCR, EXOC3L1, EGFR, CTSH, OLFML3, FGFBP1, SDC1, POU5F1B, ITGA8, SCHIP1, ENPP3, MYL12A,
POU5F1, SLC25A33, MAPKAPK3, KIRREL1, PDGFB, SCARF2, MYL12B, ZSCAN10, DUSP3, IQGAP2, CPT1C, SH3BGR, RLN2, UTY, SLC2A3, PCF11, SFN, CDC42EP5, GRHL2, SRF, MATR3, FYRD1, SRGN, EIF1AX, STAP2,
ADAMTS12, PLEKHA2, LAMP2, ETS1, P3H2, CEP170B, SLCO2A1, PGA5, MID1, CDK7, NFKBIE, FILIP1L, FMR1NB, DDX3Y, SULF2, DNMT3B, ATF3, PKIB, RASL11B, KCNK9, BCAT2, PPM1H, NKX6-1, VASN, AGAP3,
SERPINF1, SH3GLB1, P2RX4, SIPA1L3, TGFA, RAB11FIP1, CDK6, ANXA6, PLAC8, ITM2A, PDLIM3, TYMS, MAFF, SEC63, CHRNB1, FOS, SCG2, KLC3, KLF15, ASS1, PCGF5, TAF1D, ETFBKMT, OOEP, SERPINB6,
STBD1, EGR2, EXOSC5, PHLDA3, TCFL5, CTSZ, CXCL12, MTR, EGLN3, CRIPTO3, PRICKLE1, SLC35F2, AMOTL2, KDF1, ZBED3, EPS8, RNASE4, CA13, HHIP, FLT1, PIK3C2A, GGCT, IFI27L1, BMP7, GPX7,
LSP1, KBTBD11, GSTM2, COL18A1, NTN1, MAN1A1, VEGFB, PRICKLE3, GLI2, RASIP1, ARHGAP28, RAB25, DPP4, DPPA2, UBASH3B, PIM1, TOR4A, PPARGC1B, PHGDH, ANKRD1, JAK2, ERBB3, S100A16, LHX1, ANXA11,
DSE, DBP, MAL2, GPR153, DPPA4, GDNF, ZFYVE21, COBL, PPP1R15A, HSF2BP, ELOVL7, CDH1, RHEBL1, FGD6, PLCG2, ACTG2, TCEAL7, BEX3, UACA, POU3F1, PLEC, NAA16, SEMA3F, NEDD9, IQGAP1,
SAMHD1, BST2, SESN2, DEPTOR, MORC1, CYBA, SLC4A4, OSBPL5, MBNL2, MYO1E, RELL1, SHISA9, IGSF9B, HTT, CRIPTO, HOXB3, FLNB, STARD5, PABIR2, PALLD, MATN2, MITF, TAGLN, PRKCI, MT3,
CNN1, TMEM51, HSPG2, TFPI, DDIT4L, CLDN7, MYH9, DENND2B, TMEM238, GREM2, FZD7, UTP14A, CCDC160, CLDN6, ARHGAP36, CSRP1, ANXA5, CTSC, ADAMTS9, OTUD7B, RGN, ABCB1, STK26, GLIPR1, ZSCAN4,
SYTL2, ZNF99, TRMT11, PPP1R14A, PPP1R16B, COL12A1, SLC7A1, UPP1, PLEKHA4, SERPINH1, ZNF365, PITX2, CEROX1, IRS1, RAB15, ICMT, SH3KBP1, LLGL2, PERP, PRTG, FOXO1, IKBIP, GPC3, MYL9, BTLA,
AEN, RBPMS2, MYO5B, HACD1, ACTC1, FOXQ1, KIRREL3, EDA2R, SLC2A1, SMAGP, LHX5, KRT8, TRABD2B, VIT, PLA2G7, DUSP5, NHSL2, NEK6, STARD8, NPR3, PTPN14, GLIPR2, TUBA4A, FAM174B, WDR1,
MYMX, CCDC107, AJAP1, C1QL1, P4HA1, TIPARP, PKP2, CLDN4, PLAT, KRT20, FUT4, PARP3, RFLNA, GALNT18, RPS6KA4, HTRA1, PRDM5, MYH7, PHLDA1, FAS, SVEP1, ZNF880, SLC40A1, PIEZO1, XKR6,
TIMM8A, CCNB1IP1, THSD7B, EEF1D, HSPB1, PRDM8, MYOF, P4HA2, YBX3, NEAT1, FGFBP3, H2BC7, FGF4, JDP2, F11R, HSD17B11, IFITM2, GBP3, NECTIN2, TLN1, CD55, PCDH1, GPC4, INSL6, CHCHD10,
GDF3, KDELR3, LXN, HEPH, CREB5, SHISA3, LMNA, CD2AP, LIPH, RHPN2, PTGIS, CCDC81, VNN1, TECRL, VANGL1, ATF7IP2, SCO2, PARM1, FLNA, RYBP, FREM1, FOXO3, SLC43A2, NEXN, TMEM123,
TGM2, LGI2, SHISA6, MDN1, PXDC1, CA14, PRR5L, ITGB5, PIDD1, RHOD, TOX2, S100A11, RARG, EIF2S3B
